Organism: Homo sapiens
Source: Enrichr library LINCS L1000 Chem Pert
Set type: genes differentially expressed after treatment with a drug or compound
Resource: https://clue.io/

Up-regulated or higher (73):
- AASS (aminoadipate-semialdehyde synthase)
- ACSBG1 (acyl-CoA synthetase bubblegum family member 1)
- ACTG1 (actin gamma 1)
- ADAR (adenosine deaminase RNA specific)
- ADCYAP1 (adenylate cyclase activating polypeptide 1)
- ADH5 (alcohol dehydrogenase 5 (class III), chi polypeptide)
- ALG12 (ALG12 alpha-1,6-mannosyltransferase)
- AP1S1 (adaptor related protein complex 1 subunit sigma 1)
- AQP1 (aquaporin 1 (Colton blood group))
- ARID5A (AT-rich interaction domain 5A)
- ASGR2 (asialoglycoprotein receptor 2)
- ASPN (asporin)
- ATG9A (autophagy related 9A)
- ATP2B1 (ATPase plasma membrane Ca2+ transporting 1)
- BEX4 (brain expressed X-linked 4)
- C5 (complement C5)
- CACNG4 (calcium voltage-gated channel auxiliary subunit gamma 4)
- CCDC106 (coiled-coil domain containing 106)
- CCL25 (C-C motif chemokine ligand 25)
- CDC40 (cell division cycle 40)
- CEP76 (centrosomal protein 76)
- CHD8 (chromodomain helicase DNA binding protein 8)
- CLN8 (CLN8 transmembrane ER and ERGIC protein)
- CTF1 (cardiotrophin 1)
- DDIT4 (DNA damage inducible transcript 4)
- DDX28 (DEAD-box helicase 28)
- DNAI2 (dynein axonemal intermediate chain 2)
- DTX2 (deltex E3 ubiquitin ligase 2)
- DYRK1B (dual specificity tyrosine phosphorylation regulated kinase 1B)
- EBNA1BP2 (EBNA1 binding protein 2)
- EDA (ectodysplasin A)
- EPS8L2 (EPS8 signaling adaptor L2)
- FGA (fibrinogen alpha chain)
- FGF5 (fibroblast growth factor 5)
- FSD1 (fibronectin type III and SPRY domain containing 1)
- GNG13 (G protein subunit gamma 13)
- GYS1 (glycogen synthase 1)
- HSD17B11 (hydroxysteroid 17-beta dehydrogenase 11)
- HTR3A (5-hydroxytryptamine receptor 3A)
- IFNA14 (interferon alpha 14)
- IFNW1 (interferon omega 1)
- IL22RA1 (interleukin 22 receptor subunit alpha 1)
- INTS3 (integrator complex subunit 3)
- ITCH (itchy E3 ubiquitin protein ligase)
- KAT8 (lysine acetyltransferase 8)
- MBNL1 (muscleblind like splicing regulator 1)
- MIR9-1HG (MIR9-1 host gene)
- PLXDC1 (plexin domain containing 1)
- POLR1HASP (POLR1H antisense, pseudogene)
- PPFIBP2 (PPFIB scaffold protein 2)
- PSMA7 (proteasome 20S subunit alpha 7)
- PTK2B (protein tyrosine kinase 2 beta)
- RHAG (Rh associated glycoprotein)
- SASH3 (SAM and SH3 domain containing 3)
- SH3BP5 (SH3 domain binding protein 5)
- SMC1A (structural maintenance of chromosomes 1A)
- SPINK2 (serine peptidase inhibitor Kazal type 2)
- STK38 (serine/threonine kinase 38)
- STX1A (syntaxin 1A)
- TCERG1 (transcription elongation regulator 1)
- TSKU (tsukushi, small leucine rich proteoglycan)
- ULK2 (unc-51 like autophagy activating kinase 2)
- ZKSCAN5 (zinc finger with KRAB and SCAN domains 5)
- ZNF768 (zinc finger protein 768)
- ZNF839 (zinc finger protein 839)
- ZNF84 (zinc finger protein 84)
- ZNF93 (zinc finger protein 93)
- ZNHIT1 (zinc finger HIT-type containing 1)
- ZNRF4 (zinc and ring finger 4)
- ZP2 (zona pellucida glycoprotein 2)
- ZPBP (zona pellucida binding protein)
- ZRSR2 (zinc finger CCCH-type, RNA binding motif and serine/arginine rich 2)
- ZWINT (ZW10 interacting kinetochore protein)

Down-regulated or lower (63):
ABCC8, ADCK2, ASB1, ASPH, ATP5MG, ATRX, ATXN7L1, BABAM2, BRD3OS, BTD, C2CD2, CAPNS1, CAPRIN1, CCDC25, CD164, CD86, CDH2, CDK16, CIB2, CILP, CLASP2, COL8A1, CYP2A7, DAXX, DCTN5,
DDX27, DHRS2, DSCR4, DYNLL1, EGFR, EID1, EML3, EPS8, ETF1, EYA2, FAM222B, FKBP4, GFI1B, GM2A, GNAT1, H1-1, H2AC11, HADHA, HBS1L, HESX1, HFE, HROB, IFT81, IGF1R, IGFBP6,
ITGB4, KPLCE, LRRC15, MROH9, NPAS2, OXCT1, PSMC6, PSMD2, RASA1, RPN1, STAT5B, WDR26, ZNF132

Gene list: CPC006 SW620 6H-ski ii-40.0
